Gene list: LDB2
Species: Homo sapiens
Database: Harmonizome dataset CM4AI KOLF21J CRISPRi Gene Perturbation Atlas
Description: LIM domain binding 2. The protein encoded by this gene belongs to the LIM-domain binding family. Members of this family are characterized by a conserved nuclear localization sequence, an amino-terminal homodimerization domain and a carboxy-terminal LIM interaction domain. These proteins function as adapter molecules to allow assembly of transcriptional regulatory complexes. Genetic association studies suggest functions for this gene in rhegmatogenous retinal detachment and coronary artery disease. Alternative splicing results in multiple transcript variants. [provided by RefSeq, Jan 2015] (NCBI Entrez Gene Database, 9079)
Set type: gene perturbation
Association: gene-gene perturbation associations by differential expression of gene A following perturbation of gene B
Measurement: gene expression by RNA-seq

Increased expression (220):
THEM5, SMIM9, TTLL8, HNF1A, DLL4, LRRC61, MUC22, FAM216B, BHMT2, RGPD3, SOAT2, SLC23A1, SLC39A5, GFI1, RFPL3, PTGFR, CYP4F12, SFTPB, TPSD1, ZNF705G, MYO16, SOST, PRSS36, ZC3H11B, GALNT5,
GPR179, TCN1, TAS2R42, ACAN, PODN, PRSS22, LGALS2, GSTT2, MPP4, STAP1, CLCF1, IQCF3, PCDHGA12, CD180, MFAP5, ASB10, TMEM212, RNF17, CLEC12A, PARP3, DNAJC5G, AKR7L, MPEG1, OR5B12, ACR,
LOC124900192, CXCL11, IDO2, OLAH, HPR, CCR6, IRF5, MYOC, RS1, CDSN, S100G, PGA5, GDF6, CXorf65, LECT2, SKOR1, GJB1, HBA1, TYRP1, OSGIN1, TMEM244, KNG1, LRRTM2, CD19, S100B,
PLIN1, SPINK6, TNFRSF6B, PCDHB1, SLC45A2, KLF4, LY6L, SPAAR, CATIP, FBXO40, EGR2, HK3, PRRT1B, RBM24, KCNN4, MUC15, CATSPERZ, F2RL2, TEX55, SPATA3, PAGE4, ARMH2, MAMLD1, MUCL1, TPTE2,
PNLIP, OR14J1, FKBP1C, DRC1, TEX29, SPMIP10, SLC17A3, GJC2, BTG4, GCNT3, PNMA6F, CLEC18B, POTEM, NCR3, LYPD8, CYP2D6, CLEC1B, OPTC, PPP1R27, ACSS1, ART1, FREY1, SNTN, OR13A1, PRSS54,
BNC1, RSPH4A, TMEM150B, CCDC9B, ASDURF, NACA2, CSF3R, PRR15L, ACKR1, TUBAL3, PIK3R6, KCNJ15, SLC2A5, GH1, MLN, LST1, NUTM2B, IL17REL, LORICRIN, CDC20B, GLOD5, ANKRD63, CALHM5, G6PC1, EBLN1,
CST1, MRLN, NOG, CEBPA, VSTM2B, TRPV2, HES3, HCLS1, MBLAC1, POLR1D, INO80D, SPATA16, LDHB, HAPLN1, SCN1A, APBA3, DGKD, PTX3, KIAA1614, KRTAP13-4, ARHGDIG, CORT, GRIP2, CHPT1, ZNF548,
SATL1, NME3, SRSF9, PRDM7, ZNF253, NHEJ1, CXorf58, NEURL1B, ZNF302, PAN2, PSMD6, NDUFAB1, CFAP119, ANKMY1, AK5, PCGF6, CENPH, THAP1, LTBP2, TRPC7, MKRN1, HHIPL1, TMEM120A, ANKRD28, BET1L,
PPP1R18, MRPS26, ZNF205, DNAJB12, TNS1-AS1, SSR4, TOX2, TNS3, C8orf88, BPGM, TDRKH, TANC1, PDCD5, CCDC121, GRK7, CHD9, KCNJ11, DACT1, ZNF783, SERINC1

Decreased expression (108):
VENTX C2orf72 FAM43B TFCP2L1 CALHM2 LIX1 CIMAP2 ANKRD34A HCRTR2 DLX4 SP6 TMEM236 FAM161B TSHR TGM3 EPO LYNX1 BMP8B SERPINE3 SYT15B SPMIP3 UBE2L5 AJM1 PLPP4 ACSL5
FCMR GATA1 DDTL MYOT CKM CHADL FNDC9 C11orf16 GABRR1 CPA2 ARG1 SAMD5 GTF2A1L SVOP RAD9B HPX ATP10B MASP2 DCLRE1C CCDC183 FBXL16 BRD2 RPP14 LARP1B MASP1
KIFC2 HSD17B8 PM20D1 MRPS22 FIBCD1 ZNF717 TIMP4 AGAP9 TPRG1 ZNF431 PRR5 INTS14 RABIF UBQLN4 CACNA1F TBC1D17 RIPOR1 LSMEM2 KCNJ13 IRF8 DPYSL5 SLC3A1 CCDC68 ELP3 SLC7A14
ELFN1 SAXO4 KLF5 ITGA11 ANKLE2 TMEM39B DHTKD1 CRYL1 CLPTM1 S100A16 SMIM30 MAPKAP1 TIMM21 CASTOR2 ZMYND12 SIGLEC10 PDE11A LDB2 MT1G RFNG PSMG4 TGFB1 MFNG NICN1 NPIPA5
ANKIB1 GOLGA8B NBPF15 NEK9 EXO5 GSKIP KDM7A RNF123
